# CFLAR

Organism: Homo sapiens
Source: CM4AI KOLF21J CRISPRi Gene Perturbation Atlas, Harmonizome

Up-regulated genes (264):
ITGAM, UTS2B, LILRA6, ABCG5, UPK1B, CERS3, TBX18, GRXCR2, CATSPER4, A3GALT2, FOXC1, IFNE, ZMYM5, NCBP2AS2, DYDC1, NDUFAF3, ENTPD3, PA2G4, WNT9B, ANKRD62, RHCG, PRR15L, LRP2, MAEL, WDR81,
TMC3, UGT2B7, PLXND1, FNDC1, HNF1B, RAB15, FER1L6, CSF2RB, TMEM255A, PLAAT2, TBC1D24, HSPA6, STMND1, REC114, SLC12A1, SYCE3, KLK14, GABRA3, PRDM16, VWC2L, ITPRIPL2, CD22, OCM, GCGR, ZBTB17,
KCNF1, MRPL13, IZUMO3, LY6G5C, PSMD8, ZAN, LIF, NOP2, GAD1, HAMP, MYH13, MVK, TEX52, OR5B2, GAS2L2, GABRD, ADPRHL1, AARS1, MGARP, MAP10, CCL5, ADGRF3, TKTL1, COL4A3, AQP9,
POU3F2, SLCO3A1, PLAC9, AMN, ATP5F1D, LRRK2, SPTBN5, SIGLEC11, C6orf58, PDYN, XKRX, KCNE4, CHCT1, GDF10, IL26, HPD, BRINP3, CIMAP2, TSPAN10, KPNA7, SPACA5, NKPD1, MOG, TNFRSF14, RAB2B,
DNAI2, MAPK8IP1, CFAP100, H2BC1, TCFL5, SLC31A2, TPH1, LYG1, MASP1, IARS1, NMBR, PRPH, ADK, PRDM13, VSX1, GGT5, AMDHD1, C1QTNF8, SPHK1, MINDY4B, TDRD1, GARIN4, LRRC10B, RAB10, CD36,
SPATA22, SRL, MAB21L3, FLOT1, ENTPD2, SRPRA, PKP2, SMARCA4, TBC1D3L, SIX1, TMEM176A, ATOX1, PCDHB10, STRC, MAP3K11, OVOL3, ADAM12, PTGDR, ZNF648, RAB11FIP2, TBX5, PCDHGA11, UNC79, CXCR6, VPREB3,
NEUROD2, PRR35, TNFRSF19, CWC25, CUTA, C1orf116, EPO, BATF2, AKR1B15, ABCA10, CYS1, WDR93, RFC2, KCNK7, NAPSA, TGM1, XIRP2, MSX2, TAS2R5, TMEM276-ZFTRAF1, HRH4, PAX7, TEX29, CDH17, MRPL53,
FRAT2, GP1BB, IAH1, DRGX, LOC124900467, SLC25A34, MYMK, CABCOCO1, PTAFR, SPACA9, GPR26, PCDHA3, KLK6, GPR139, GATA4, HES4, RUFY4, TTLL12, PGBD4, OIT3, HSF1, CCDC78, IGFL3, ITGA10, CALHM1,
WNK4, SLC35G5, MYG1, NDUFB5, VWA3B, PLPP4, ARHGAP15, SPRYD7, UCN, GJB5, LRRC8C, PNMA5, RAMP3, LOXL4, GJC2, CCDC178, SLC5A8, ADAM8, SERPINA11, LRRC56, ICAM5, DYNLT2B, PDILT, PI4K2B, GLYAT,
TAFA3, SLC22A9, MT3, TTLL9, FIMP1, MLANA, POU2AF2, EXOC3L1, MEI1, IL36R, MPPE1, NLRP5, HLA-DQB1, TRIM58, ZBTB2, RUMY1, PEX2, MAB21L1, SLC12A4, TRIM7, UTRN, PCDHA6, LINC02798, CYP3A4, PTPN22,
ACER1, PROB1, SHOX2, FZD8, SEPTIN12, PCDHGA2, FLVCR1, PLA2G2C, ALDH3B1, PSMB2, MAGIX, AJM1, TAL2, TMEM176B
